Organism: Homo sapiens
Source: Enrichr library LINCS L1000 Chem Pert
Set type: genes differentially expressed after treatment with a drug or compound
Resource: https://clue.io/

Up-regulated or higher (57):
- AASS (aminoadipate-semialdehyde synthase)
- ABL1 (ABL proto-oncogene 1, non-receptor tyrosine kinase)
- ADGRB1 (adhesion G protein-coupled receptor B1)
- ADH5 (alcohol dehydrogenase 5 (class III), chi polypeptide)
- ANKRD36BP2 (ankyrin repeat domain 36B pseudogene 2)
- AP3D1 (adaptor related protein complex 3 subunit delta 1)
- AP5Z1 (adaptor related protein complex 5 subunit zeta 1)
- ARIH1 (ariadne RBR E3 ubiquitin protein ligase 1)
- ASRGL1 (asparaginase and isoaspartyl peptidase 1)
- BABAM2 (BRISC and BRCA1 A complex member 2)
- BAHD1 (bromo adjacent homology domain containing 1)
- C2CD5 (C2 calcium dependent domain containing 5)
- CACYBP (calcyclin binding protein)
- CBFA2T2 (CBFA2/RUNX1 partner transcriptional co-repressor 2)
- CBLL1 (Cbl proto-oncogene like 1)
- CDHR1 (cadherin related family member 1)
- CIZ1 (CDKN1A interacting zinc finger protein 1)
- CLTA (clathrin light chain A)
- CNMD (chondromodulin)
- COG7 (component of oligomeric golgi complex 7)
- CRISP3 (cysteine rich secretory protein 3)
- CRK (CRK proto-oncogene, adaptor protein)
- CRLF2 (cytokine receptor like factor 2)
- CROCC (ciliary rootlet coiled-coil, rootletin)
- CYP51A1 (cytochrome P450 family 51 subfamily A member 1)
- DAXX (death domain associated protein)
- DBH (dopamine beta-hydroxylase)
- DCAF10 (DDB1 and CUL4 associated factor 10)
- DYNLT1 (dynein light chain Tctex-type 1)
- EML3 (EMAP like 3)
- EPOR (erythropoietin receptor)
- ERG (ETS transcription factor ERG)
- ERLIN1 (ER lipid raft associated 1)
- GOLGB1 (golgin B1)
- GRID2 (glutamate ionotropic receptor delta type subunit 2)
- GRN (granulin precursor)
- GTF2H3 (general transcription factor IIH subunit 3)
- HCG4B (HLA complex group 4B)
- HERC2P3 (HERC2 pseudogene 3)
- HTR3A (5-hydroxytryptamine receptor 3A)
- JUN (Jun proto-oncogene, AP-1 transcription factor subunit)
- LOXL1 (lysyl oxidase like 1)
- MAIP1 (matrix AAA peptidase interacting protein 1)
- MAP3K4 (mitogen-activated protein kinase kinase kinase 4)
- NAXD (NAD(P)HX dehydratase)
- NOTCH1 (notch receptor 1)
- NUSAP1 (nucleolar and spindle associated protein 1)
- OXCT1 (3-oxoacid CoA-transferase 1)
- PAX8 (paired box 8)
- PPIG (peptidylprolyl isomerase G)
- PTK2B (protein tyrosine kinase 2 beta)
- RRP8 (ribosomal RNA processing 8)
- SLC14A2 (solute carrier family 14 member 2)
- SLC27A3 (solute carrier family 27 member 3)
- TMEM267 (transmembrane protein 267)
- TRIM13 (tripartite motif containing 13)
- ZMIZ1 (zinc finger MIZ-type containing 1)

Down-regulated or lower (78):
ABHD2, ACO2, AHCYL2, ALDH3A1, ALDH4A1, ALMS1, ALOX5AP, ANKRD26, APMAP, BIN1, BMP7, BNIP3, C1QB, CA4, CAPG, CARMIL1, CASP1, CD8B, CDC14B, CHMP6, CLEC7A, CPNE6, CPOX, CRBN, CRYGB,
CTTN, DNMT1, DUSP7, EDA2R, ENDOU, ENPP1, FBXO11, FUBP1, GABRR2, GGCX, HDAC6, HDGFL3, HIC2, HLA-DRA, HOXB8, IFNA2, IGHMBP2, IKBKB, IL16, INO80B, INPP1, ITGA7, ITGA8, KCNA3, KDM4A,
LHX1, LST1, NPAT, NPEPL1, NPHS1, NPR2, NR2E3, NRF1, NRIP2, NRIP3, NRXN2, PKLR, POU4F2, PPP1R14B, PRKG1, PTPN12, REEP4, RPA1, RPL18, RREB1, SOX11, TMEM230, TMPRSS3, TWF2, ULK2,
WNT7A, WSB2, YRDC

Set: CPC006 RMUGS 6H-vx-680-10.0
